Organism: Homo sapiens
Source: Enrichr library L1000 Kinase and GPCR Perturbations
Set type: genes differentially expressed after knockdown, knockout, mutation or overexpression of the named gene
Resource: https://clue.io/

Up-regulated or higher (300):
ABCD1, ABT1, ACHE, ACKR5, ACOX1, ACVR1B, ADCY8, ADPRH, AFF3, AGTR2, ALPG, AMBN, AMN, ANKRD26, AOC2, AP4E1, APBB1IP, APOE, AQP6, ARL4D, ARSD, ASMTL-AS1, ATF7, ATP5F1B, ATXN8OS,
BAZ2A, BCO1, BEST1, BTRC, C1orf35, C5, C5AR2, CABP5, CCDC30, CCDC82, CCDC93, CD28, CDKN2D, CEACAM6, CELF1, CEP76, CFAP74, CHRNA4, CHRNE, COBL, CPNE6, CRX, CRYAA, CRYBA1, CTAGE11P,
CTF1, CUL4A, CYP19A1, CYTH4, DBT, DCAF4, DCAKD, DDX42, DEPDC5, DHDDS, DHRS12, DHX34, DNAH2, DNAH3, EEF1A1, EEF1G, EIF5A2, EIPR1, EPB41, EPHA5, EVX1, EXOG, EXTL1, F10, FAM110D,
FAM120C, FAM66D, FFAR3, FGF23, FGF3, FN3K, FOXE3, GABRA3, GADD45A, GATA2, GFOD3P, GHITM, GJC2, GLE1, GPR157, GPR31, GPX5, GSTCD, H1-6, H2BC11, H3C6, H4C2, H4C7, HADHB, HCN2,
HGC6.3, HGFAC, HNRNPU, HRK, HTR7, IFNA21, IFNA6, IKBKB, IKZF2, IL1A, IL1RAPL1, INPP5K, IQSEC3, JAK3, JPH2, KCNC2, KCNC3, KCND2, KIAA1654, KIF25-AS1, KIF5C, KLK14, LAMA1, LFNG, LGALS13,
LGI2, LHX5, LIM2, LOC100131510, LOC100294145, LOC400084, LOC440792, LOC441601, LPAL2, LYRM9, MAPK14, MAPK4, MAPK8IP2, MARK2, MAST2, MCF2, MDC1, MDM2, MOSPD2, MPP2, MTCH2, MTHFSD, MTNAP1, MTNR1B, MTOR,
MUTYH, MYF5, MYL10, MYT1, NADK, NBR2, NEU2, NFKB2, NIPAL3, NOL10, NR0B2, NRIP2, OBSCN, OPN1SW, OR12D2, OR2J2, OR7C1, OR7C2, OR7E24, OTUB1, PAK1, PAX4, PCDH11Y, PCDHGA9, PDIA2,
PGPEP1, PI4K2A, PIK3R4, PLCH2, PLEKHA8P1, PPFIA3, PPIA, PPP1R10, PPP4R4, PPP6R3, PRELID3A, PRKCG, PRR13, PRR34, PSD, PSKH1, PSPN, PTPRJ, PVT1, QSER1, RAB11FIP2, RAB35, RAB6A, RAI1, RAP1GAP,
RAX, RBBP9, RBMXL2, RFC5, RFXAP, RNF185, ROBO4, RPL13, RPL18, RPL21, RPL23A, RPL27, RPL32, RPL37, RPL39, RPL7, RPL9, RPLP0, RPS10, RPS13, RPS18, RPS20, RPS23, RPS27, RPS28,
RPS4X, RRH, RRN3P1, RUNX2, RXRB, S100A5, S1PR2, SARDH, SCAND2P, SCIN, SCLY, SCN1A, SCRN3, SEMA4G, SIGLEC8, SLC35E3, SLC4A5, SLC5A7, SLC6A2, SLC6A7, SLC9A8, SMIM2, SNAP25, SNX29, SOAT2,
SRPK1, STRN, SYF2, SYN3, TAF6L, TAS2R4, TAT, TBC1D31, TBX2, TCF7, TCL6, TF, TGFA, THAP3, TINAGL1, TLX1, TMEM209, TMEM59L, TMEM80, TNPO2, TNR, TNXB, TPT1, TRIM23, TRIM27,
TRPM8, TSPY1, UNC93A, UPF3A, VENTXP1, VPS53, VWA7, WDR48, WNT2B, WRNIP1, XCR1, XRCC6, XYLB, ZCWPW1, ZFTRAF1, ZNF205-AS1, ZNF208, ZNF3, ZNF318, ZNF384, ZNF419, ZNF556, ZNF586, ZNF614, ZNF771

Down-regulated or lower (300):
CCDC57 DGCR11 SLC39A2 CHAT NELFA TRAIP CBX5 CACNG5 AP3B1 SPATA6L BMP3 CFAP46 RDH8 PXMP4 PPIP5K1 PDLIM7 IL17RC AUNIP GALR1 KRTAP5-9 TAS2R7 IL16 CINP MYO19 IBTK
ANAPC2 ATG2B TEX13A TUBA3D ADAMTS8 ASB7 MED16 SRF NDUFAF5 SMR3A MED12 RBMS2 MTRF1L PCDH11X MBD2 COL4A1 TTLL5 FAM182B HAUS5 PLD2 GPR6 FBXO24 TTC31 NUP160 NF2
SMURF1 RRP8 TSR3 PCGF3 ZNF219 INTS15 GNL3LP1 NR2C2 NCAPG SLC39A1 MYCNOS TMCO1 RGR SCGB1D2 POU3F4 TOP3A ULK4 PHF2 ST8SIA2 ARHGEF12 MGAT5 DLGAP2 PGP MICAL2 C1orf159
CCN1 USP22 RREB1 MAPK8IP3 GP6 INTS1 NFIC GNRH1 HDAC6 TEDAR NECTIN1 POTEKP ENGASE TGFB2 DRICH1 EYA3 ANKLE2 RFX3 HOXB8 SLC5A2 SGTA RSU1 NUDCD3 NAA60 NMT1
PTPN21 DCAF15 MAP3K13 INVS MSH3 SENP5 DONSON LARGE1 IRGQ TCP11L1 BTBD7 TINF2 KRT35 HTR3B APOOL DUS2 CCNB1 FBXL18 KLHL26 SP2 BRSK2 RARA ZNF35 RNF40 NPRL3
PKD2L2 HDLBP LINC00588 GNPTAB SEC24D KIR2DL1 USP29 CCN4 LSM14A PXDN CRYGB KPLCE MOSPD3 TBL3 NCAPH ZBTB1 BPY2 APBB1 DOCK5 NAGLU KCNH1 SLC35A1 LY6G6E ZNF821 FDPS
TNK1 HEMK1 SDHAF1 PDHA2 VEZT TBL2 SEC14L3 SPIDR TYMS LOC100130741 CACTIN ITFG1 ZBTB7C TCP11 AGFG2 HNRNPA3P1 CENPT CHRNB4 ZNF613 SIPA1L3 TCF3 ACTR5 SPHK2 PRAMEF12 SARS2
MARK4 ALPI P2RY4 LRRC14 TBC1D10B LOC729799 RFTN1 BTK LOC100287483 AARS1 TSC2 WDR62 GJA8 ADAM5 ZNF12 FOXL1 OGFOD2 COL4A2 SNAI1 PRMT2IP DDX49 HSPBP1 WIF1 IL1RAPL2 AGGF1
FGF16 ERCC2 PACS2 KCNE2 TES YME1L1 PIGC WDR4 TNNI3K CLIC4 LCE2B CLN6 VPS41 H2AP CCDC87 ELL CSTF2 HTR1D SGSM3 MRTFA SLC35F5 VPS39 BCKDK PRDM5 HCFC1
TESPA1 MTMR8 PARVB RAB11FIP3 PCIF1 ATXN3L SPATA1 ATP2B3 CAPN15 FSHR ZNF362 NDEL1 BTG4 TPT1P8 TIMP1 ZSCAN2 COPE PLA2G3 RFX2 POLR2I SHPK NR2F6 RBFA TRMT9B FRMPD4
VPS33B ELP4 POF1B PARP2 ISG20L2 RHOT2 MAP7D3 OSBPL7 CDKL5 P2RX2 RND3 STRN4 TAGLN ILF3 ADAM19 TRIM3 KLHL7 ZNF410 IRF4 KRT19P2 DOP1A TPSD1 PTH DHPS ZNF668
MBL1P RNF31 CSRP1 KRTAP2-4 LZTR1 NCLN MED6 LRFN3 USP2 HECTD3 FGF22 CCL27 PIP5K1C SCMH1 EP400 SCUBE3 MIOS SRSF2 CYP2U1 SMCP ABL2 TMUB2 MYBL2 TELO2 NME6

Set: NR2F6 knockdown 96h HA1E
